Set: CDC42EP5
Species: Homo sapiens
Database: Harmonizome dataset LINCS L1000 CMAP CRISPR Knockout Consensus Signatures
Description: CDC42 effector protein (Rho GTPase binding) 5. Cell division control protein 42 (CDC42), a small Rho GTPase, regulates the formation of F-actin-containing structures through its interaction with the downstream effector proteins. The protein encoded by this gene is a member of the Borg (binder of Rho GTPases) family of CDC42 effector proteins. Borg family proteins contain a CRIB (Cdc42/Rac interactive-binding) domain. They bind to CDC42 and regulate its function negatively. The encoded protein may inhibit c-Jun N-terminal kinase (JNK) independently of CDC42 binding. The protein may also play a role in septin organization and inducing pseudopodia formation in fibroblasts [provided by RefSeq, Jul 2013] (NCBI Entrez Gene Database, 148170)
Link: https://ncbi.nlm.nih.gov/gene/148170
Set type: gene perturbation
Association: gene-gene associations by differential expression of gene A following perturbation of gene B
Measurement: gene expression by L1000 assay

Increased expression (250):
COG7, S100A8, HTRA1, LCN2, TIMM22, RPA3, GPX2, DCXR, ACAT2, CSTA, STEAP1, MYB, ASH2L, RARRES1, APOC1, GPX1, BCL2A1, LXN, BPHL, F2RL1, S100A9, SULF1, VCAM1, ICAM2, LYZ,
EAF2, CD2, CD300A, POLE2, EVI2A, DLGAP5, GCA, MAL, SRGN, PLPBP, DCK, ITGAE, LGALS13, CEMIP, CD48, IFT52, CRIPT, ERLIN2, THBS2, TMEM14A, C1QBP, SKP1, CEBPA, LYRM4, TMEM14B,
RPS5, GSTO1, CD3D, CRYL1, IL10RB, BCL11A, CDKN3, LSM1, LST1, CETN2, ADD3, LTBP1, TCEAL1, SIVA1, COPS4, GMDS, ATP8B1, SFRP4, PPT1, NAV3, CD9, PRDX4, BHMT, CEL, AKR1C3,
CKS2, RGS10, FAR2, BIRC5, LCP2, PPP2R3C, ITGB3BP, CDC42, DPEP1, MAGEH1, HPGDS, NPRL2, C1orf54, BMP4, MYH10, IFITM2, RPP40, NXT1, NID2, SNCA, KCTD12, COMMD8, FCGBP, ALDH1A1, CCL20,
PTPRD, ARL3, FERMT1, MRPL17, PAK1IP1, PSMD10, HMGCR, GATA6, NQO1, CRELD2, MLF1, NAT1, LTA4H, EIF4A3, SIRT5, SDHAF3, CASP1, PRKAR2B, CPVL, TMEM106C, PITX3, NPIPB3, ATP5F1C, PRPF4, CALM3,
SLC15A2, SNRPG, LYL1, PTTG1, FGFR4, HLA-F-AS1, PPP3CB, LSM2, ERAP2, APOO, COMMD9, SLC44A4, IL2RG, NSL1, ICAM3, MRPL48, LILRA2, GALNT1, ADI1, BBOX1, THBS1, CD200, TXNDC9, MRPS10, CCL5,
FAM234B, POLB, RHOT1, MUC4, CCNA2, DIPK1A, IFRD2, UBE2NL, FAM171A1, CD69, COA3, SELL, MS4A6A, COMMD10, SLIRP, ADORA2B, PSMB3, ERI2, MNAT1, ADGRE1, CMC2, GINS1, NDUFA7, SELPLG, RPL36,
ALCAM, UCHL3, TMEM50B, DUSP22, RDH11, DET1, TMEM168, THAP1, RMND1, PCTP, SF3B5, PCYOX1L, CEBPD, LACTB2, CRNKL1, ESD, TEX30, IFT20, SKIC8, MAD2L1, MYCL, CNIH1, SLC17A3, TSPO, PSME1,
SPINT2, GDF3, SSR1, LYPLA1, LRRC17, IER3IP1, BTK, GLDC, PI3, TMEM38B, B3GNT1, CASP10, CMAHP, MRS2, MRPL39, CSTF3, SAR1B, NELL1, FST, WDR3, ARHGAP15, GSTA4, AKT3, DPYD, RNF144A,
LRRC15, SORL1, CTNNB1, RLIG1, CD4, MMP12, CST7, NEK4, MLX, FBXL2, ALG8, REEP5, GLT8D1, RGS4, BAMBI, SLA, TENT5C, TRMT2B, GPN3, ACYP1, COA1, LAGE3, FYB1, CGRRF1, NDUFAB1

Decreased expression (250):
DNAJA3, SSBP2, NFATC3, MGLL, GRIA2, TGFBI, EEF1A2, MX1, HSPA1A, ARNT2, HSPB8, GNAS, SCGB1D2, CD40, CHN1, COL15A1, MAN2A1, ACADVL, TENT5A, IGF2BP3, KRT17, LUM, LY6E, TIMP1, XIC,
SHC1, KCNK3, RTN2, SLC38A1, YBX3, BRD4, RET, HMOX1, LIMCH1, TUBA4A, RHOBTB3, VAMP1, RND3, ASNS, PLEKHA5, ISG15, PMP22, GOLGA8A, TCTA, STX4, CHGB, NEAT1, NBPF10, DNAJB2, SCD5,
L1CAM, DCLK1, TRIB3, PRAME, EPB41L3, PAFAH1B1, STK26, IFI44L, AMDHD2, CXCR4, DST, ACTC1, SERPING1, ZFP36L1, IRS2, MMP2, CA2, GAL, PAX5, FGF13, SEMA6A, ACSL1, SCGB2A2, CHAC1, GOLM1,
TPD52L1, FBXL12, SOX11, CCN3, PLXND1, MT1M, NIT1, HSD17B2, HSPA4, EGFL6, KRT14, OBSL1, GAREM1, EIF5B, INPPL1, ITIH5, RASA4, PCDH9, ARHGEF40, FABP4, TBX3, FADS3, COL14A1, FZD2, STAT6,
FKBP4, ITGA3, GREM1, ELAPOR1, CYB5R2, SMARCC2, C1orf56, IGF2R, QPCT, NEFH, CYP4B1, SLC30A1, G0S2, NAV2, TSC22D2, STC2, TNC, MET, KRT7, APLP2, OSBPL10, RBMS1, ANKRD11, DOCK9, ENPP2,
ACTA1, PRDX2, COL6A2, TNNC1, SEZ6L2, CST6, ITPRID2, SLC6A8, LAMB3, ARPP19, GPR87, NIBAN1, MAEA, TAC1, MAP7D1, GABRP, NTRK2, TSPAN13, S100A2, AQP3, KLHL41, LEF1, LMO3, DYNLL1, DDX21,
BCAP31, ASS1, REEP1, MGRN1, COL1A1, NID1, SETBP1, RBM6, MID1IP1, BTBD3, VEGFA, ITPR3, SIK3, SECISBP2L, PKD1P1, PEG10, BMP2, NCOR2, ZNF83, PPL, IL6, ATXN7, SEC62, KANK2, PTCH1,
CDK17, PFKFB3, PNN, TTN, ASAP1, TARS1, ACTN4, FCER2, FAM50A, TNPO3, SERPINB5, P4HB, CDC34, TPBG, RBPMS, AZGP1, GTPBP2, ESYT1, HSPA9, LRRFIP1, ZHX2, SYNM, PTPRM, ENTREP1, PNISR,
COL4A2, HBP1, PLTP, IRAK1, STIP1, CEBPB, DGKD, TUBB2B, GALNT7, ORC1, MAPKAPK2, SLTM, ZNF281, SKIC2, HAND2-AS1, JAK1, MAPK6, TRIO, AQP1, PBXIP1, RGL2, TENT4A, MSX1, SPINK1, ZNF638,
ANKLE2, NES, CHRDL1, WDR13, APOD, FNDC3B, MAF, CCNL2, AKT1, HCRT, SLC7A5, PIGG, CADM1, GOLGB1, CDKN1A, LYPD3, CD209, MKNK2, RAB7A, OLFM1, EDN3, CTSA, GABRE, AMOTL2, PTN
